Organism: Homo sapiens
Source: Enrichr library LINCS L1000 Chem Pert
Set type: genes differentially expressed after treatment with a drug or compound
Resource: https://clue.io/

Up-regulated or higher (48):
AQP1 ARID4A CAMSAP1 CCND2 CD84 CDH4 CDK10 COL1A1 DBH DERA DHRS12 DTL DUSP3 ECEL1 ENDOU FAIM GNAI3 GYG2 GYPA HADHB HCG4B HTR5A IGHM KLF9 LCK
LOXL1 LSM14A MEIS3P1 MTMR7 NOTCH1 NTRK2 PNP POLD4 PTK2B PTPRF RAB3GAP2 RAD50 SLC17A7 SLC35F6 SMC1A SPDEF ST3GAL5 SYNGR3 TAF1A TNFRSF4 VWA7 ZKSCAN5 ZNF586

Down-regulated or lower (69):
NAV2, EPM2A, TRAM2, ASB4, CHRNG, CAPZB, ZSCAN2, ZXDC, NPAS2, GFAP, NHLRC2, CSGALNACT2, TIMM17B, DLEC1, SEC61A2, ARHGAP33, GATA3, BAD, HBB, CDC42, LHCGR, PGRMC1, C2CD2, ATXN2, RBM15B,
DYNC1LI2, IPO9, ITSN2, NRIP3, STAT5B, FAM53B, ZBTB24, ZWILCH, NCK2, FGF14, EPRS1, CES3, SNTB2, CADM1, TAF6, SNCA, TCTN3, ABCC6, BBS10, NALF2, ARHGAP44, ATP6V0E1, DPF2, ALDH6A1, POP4,
MFSD1, ASGR1, MYL9, SPINK2, AP2B1, KIF17, TRPM3, TUBB6, NRIP1, CHL1, MAPK9, ITGB3BP, OGT, GABPA, RTN3, CLEC7A, TMEM80, ITCH, CHN1

Gene list: CPC014 ASC 24H-s1120-10.0
